# Sulfadimethoxine-1100 mg/kg in CMC-Rat-Kidney-3d

Organism: Rattus norvegicus
Source: Enrichr library DrugMatrix
Set type: genes differentially expressed in rat or human cells and tissues after a compound
Resource: https://ntp.niehs.nih.gov/drugmatrix/

Up-regulated or higher (312):
Mylk3 Hspbap1 Eif3g Cand1 Wfdc2 Dab2ip Ehhadh Rcor1 Kcna2 Psme4 Ugdh Vegfa Esam Snw1 Bud31 Stmn1 Atp6v0b Scnm1 Ankmy2 Acsl3 Emc2 Cops4 Glod5 Nit1 Ostf1
Alcam Ethe1 Rab29 Tpt1 Cisd1 S100a9 Sertad1 B3GNT1 Fbxo9 Eif3h Atp1b1 Stt3b Naxd Acox1 Igfbp3 Lrp2 Cp Gstp1 Ripk4 Larp4b Taldo1 St3gal6 Gem Dync1li2 Ndufb5
Cd302 Amfr Abcb10 Psma6 Dpp7 Fxyd2 Cul3 Zfp354a Slc25a33 C18h18orf32 Emc3 Upb1 Pmpca Mcrip2 Glyatl2 Tfam Bag3 Hacl1 Etnk1 Bkgd Rhoc Actl6a Gnb1 Atp6v0e2 Popdc2
Sult1a1 Pgcka1 Bpnt1 Thnsl2 Atp2b1 Odc1 Tmem11 Atrnl1 Pold4 Rps10 Ubl3 Epb41l5 Acaa2 Eif5 Tbca Btg2 Selenop Mrps24 Gpx3 Nudt16l1 Akr1a1 Pacsin2 Pnrc1 Ctsf Tmed7
Fcgrt Nme1 Pbld1 Xpo7 Plac8 Eif2s1 Rps11 Cnot7 Wbp1l LOC120101643 Slc22a1 Rab17 Tsku Acy1 Utp3 Haao Tfrc Kiaa1191 Rin2 Slc17a5 Sparcl1 Papss2 Dhrs11 Sptlc1 Bnip3l
Pnp Slc25a30 Tnip1 Spns1 Pnpla2 Ltap1 Laptm4b Ubxn6 Ndufb8 Yrdc Sypl1 S100a16 Pccb Man2c1 Arl2bp Mrps35 Cd74 Mrps7 Med25 Usp2 Cebpd Fads1 Puf60 Eci3 Tcp1
Dcn Pkig Tbce Pah Cdv3l1 Dao Akr7a3 Sod1 Psat1 Sar1b Dlc1 Churc1 Klf9 Herpud1 Ankrd13c Atp5f1c Tst Pitpnb Abhd17c Lmcd1 Wbp2 Fhl1 Csde1 Tgm2 Ntmt1
Eef2 Rab11fip5 Selenof Psme1 Wdr1 C1qc Tns1 Son Gbe1 Klk1b3 LOC302085 Naxe Clns1a Yipf5 Cotl1 Cox7b Tsc22d1 Dnajc15 Klc4 Osgin1 Agxt2 Tmlhe Cnn3 Rnf10 Pacc1
Rps17 Psmb7 Trak1 Tacr1 Rnls Ammecr1l Tprg1l Fbxw5 Atp5mc3 Rab11a Nomo1 Dusp11 Msrb1 Anpep Palm2akap2 Rps3a Dpys Rpl6 Slc3a1 Sptbn1 Ncbp1 Snx5 UGT1A6 Defb1 Tmem14c
Per1 Rbis Glul Prdx2 Use1 Hao2 Slc19a1 Gstt3 Ugp2 Myh9 Bckdhb Furin Inmt Nat8f3 Tsc22d3 Mrpl45 Nfe2l2 Rapgef5 Slc6a18 Serf2 Id2 Samm50 Mif Tmem252 Cdkn1a
Cx3cl1 Hmgn1 Galm Hopx Fkbp5 Nr1h4 Tmem183a Irf2bpl Hbs1l Araf Ipmk Cstb Minpp1 Mrps33 Napa Flna Nubp1 Ggh Dus1l Entpd4 Gclc Acaa1b Srrm2 Crem Ptcd3
Rnf19a Kifap3 Scd2 Txnip Sparc Rarres2 Ephx2 Eef1b2 C17h6orf62-ps1 Dnpep Slc4a4 Cdc50a Tmed9 Pfdn1 Ezr Etf1 Lamp1 Gsta2 Kmo Akr1b15 Cpeb4 Rbbp7 Txn1 Tln1 Smagp
Mgp Depp1 Mrpl53 Pfdn5 Tmem147 Rnaset2 Pcbp4 Plpbp Ddx24 RGD1564906 Gsta3 Nlgn2

Down-regulated or lower (288):
Coq7, Apoo, Mpc1, Zbtb7a, Nisch, Msrb2, Ndufs7, Bckdk, Ndufs6, Cd48, Tuba1b, Mtss1, Khk, Slc7a7, Slc31a2, C10h5orf15, Cxcl12, Atp6v1f, Atp5f1d, Ppp2r1b, Rps19, Cyp4a8, Rpl35a, Thap3, Thap4,
Mrpl28, Cs, Arf5, Pabir1, Pgrmc2, Idh3g, Bsg, Nedd4, Zeb1, Hmga2, Vdac2, Atp6ap2, Acad8, Acss2, Ndufv2, H1f0, Ybx3, Ranbp1, Msmo1, Csrp1, Ltbp4, Isyna1, Slc7a9, Hpgd, Mrpl15,
Degs1, Ap2m1, Hand1, Atp1b3, Slc22a5, Tardbp, Slc27a2, Dpp4, Tpm4, Slco1a1, Ube2e2, Septin4, Atp5mc1, Trappc4, Rpl29, Plcg1, Echdc2, Ccni, Prdx1, Prxl2b, Mtarc2, Tspan3, Zfp36l1, Dio1, Pgm2,
Akr1b1, Pecr, Atp5pb, Gatm, Ca2, Imp3, Cox5a, Pgrmc1, Igfbp5, Cltrn, Npm1, Pcbp1, Gabarap, Tubb5, Nipsnap1, Mrpl18, Psmb3, C13h1orf116, Calb1, Egf, Rpsa, Bri3, Ndufb10, Pnrc2, Trir,
Slc3a2, Fermt2, Spp2, LOC103690178, Krt7, Dlat, Arf4, Gk, Cox14, Mpst, Ppp1cc, Calml4, Pole4, Grn, Psma1, Tmbim6, Sdhd, Amacr, Adora3, Acsm2, Nnt, Shmt2, Rnf114, Ivns1abp, Calm3,
Scoc, Rnasek, Aspa, Itm2c, Pafah1b1, Retsat, Plekha1, Rbp1, Mrps5, S100a4, Txndc15, Slc25a4, Mrpl16, Fh, Dcxr, Sod2, Crym, C1qbp, Prlr, Arid2, Slc25a45, Mpnd, Ddx27, Ndufb7, Mrps25,
Cnpy3, Ibsp, Tspan12, Selenow, Ndufs2, Egln1, Cubn, Pyroxd2, Rab11b, Canx, Ldhal1, Rab3ip, Hnmt, Crtap, Psmc5, Tle2, Timm23, Apcs, Cyb5a, Fmo1, Cycs, Prr14, Kctd6, Necap1, LOC100910973,
Rmnd5a, Psmd6, Sult1c2a, Itgb1, Smad5, Tmem248, Slc16a1, Ube2g2, Cdc42, Bdh2, Snrpb, Bzw1, Srsf11, Apoe, Umod, Atp5po, Nrep, Fth1, Perp, Ptpro, Chpt1, Ccng1, Ccdc47, Hddc3, Hspa5,
Ube2g1, Acadl, Abhd14b, Ppp2ca, Fgf9, Cryab, Plbd2, Tnni3, Vdac3, Comt, Cops9, Rtl8a, Rida, Sostdc1, Epcam, Nid2, Cryz, Ctdsp1, Cfl1, Adss2, Pck1, Rpl32, Adi1, Ppp4r2, Dusp7,
Oxa1l, Hdac6, Raly, Lamp2, Cd63, Grhpr, Micos10, Klhdc8a, Vps29, Atp5f1a, Cdipt, Rnf5, Ptgds, Anapc5, Stat3, Sh3tc2, Ndufa5, Galnt11, Fbp1, Ldha, Acta2, Aldh6a1, Mrpl17, Ppm1b, Dstn,
Mrfap1, Slc25a3, Copb2, Dynll1, Klc1, Decr1, Tubb4b, Prodh2, Pdia3, Uqcrc2, Rpl23, Pdzk1ip1, Plekhb2, Pcolce, Lage3, Src, Stard7, Ces1c, Acads, Cltc, Mdh2, Tff3, Hprt1, Pgam1, Fuom,
Rraga, Spp1, Cth, Ppp1ca, Prc1, Tmed2, Prpsap2, Fkbp1a, Hoga1, Anxa5, Nedd8, Hspa8, Fmo3
